Organism: Homo sapiens
Source: Enrichr library LINCS L1000 Chem Pert
Set type: genes differentially expressed after treatment with a drug or compound
Resource: https://clue.io/

Up-regulated or higher (65):
ABL1, ACOX2, ALDH3A2, ARMCX1, ASS1, BMP2, C1S, CAMK2N1, CAPG, CDK14, CDKN1A, CEBPB, CRABP1, CTSD, CYP51A1, DDX3Y, DENND2D, DHCR24, EBP, ELOVL6, ETV1, EVI2A, FADS1, FBLN1, FDFT1,
FDPS, GLUL, GPX1, GPX3, GSDME, HDAC9, HGSNAT, HMGCR, HMGCS1, ID2, IDI1, INSIG1, LDLR, MAN1C1, MSMO1, MXRA5, NMU, NUPR1, PCK2, PHGDH, PHYH, PRKAR2B, PXDN, RAB13, RHOV,
RNF130, S100A7, SCD, SCPEP1, SERPINF1, SQLE, SQSTM1, SREBF2, SSX2IP, TCF7L2, TRIM22, TST, VAT1, VCAN, VSNL1

Down-regulated or lower (59):
PLOD2, GOLM1, ZDHHC11, EFNB2, EIF3B, MOK, HSPA5, RGS1, FIS1, CD24, STK17A, CSRP1, TIPARP, NFATC3, EGFR, ATP8A1, PAN2, CEACAM6, TFF3, CCL2, STK10, SLC2A1, SRGN, EDN1, EGR1,
PLAT, BNIP3, XIST, ITGA6, DDX21, SRM, FABP5, C6orf62, AREG, SORL1, DLC1, TSPAN7, ANXA3, IGFBP3, PTPRN2, SEC61G, JCHAIN, SNRPA1, CFLAR, NPR3, EGLN3, CYP1A1, COL1A1, CXCL8, EIF5A,
GPI, PRPF4, KLF5, EGF, TM4SF1, HOPX, ODC1, CCDC86, NEDD9

Set: LJP006 HA1E 24H-lapatinib-10
